Organism: Homo sapiens
Source: Harmonizome dataset LINCS L1000 CMAP Signatures of Differentially Expressed Genes for Small Molecules
Set type: small molecule perturbation
Association: gene-small molecule associations by differential expression of gene following small molecule perturbation
Measurement: gene expression by L1000 assay

Increased expression (34):
- 1060P11.3
- ACP3 (acid phosphatase 3)
- ADAM10 (ADAM metallopeptidase domain 10)
- AK4 (adenylate kinase 4)
- ALCAM (activated leukocyte cell adhesion molecule)
- AZGP1 (alpha-2-glycoprotein 1, zinc-binding)
- BEX1 (brain expressed X-linked 1)
- CEP15 (centrosomal protein 15)
- CFB (complement factor B)
- CHAC1 (ChaC glutathione specific gamma-glutamylcyclotransferase 1)
- CHI3L1 (chitinase 3 like 1)
- CPD (carboxypeptidase D)
- DCN (decorin)
- DHCR24 (24-dehydrocholesterol reductase)
- DHRS2 (dehydrogenase/reductase 2)
- EGR3 (early growth response 3)
- EIF5A (eukaryotic translation initiation factor 5A)
- FABP7 (fatty acid binding protein 7)
- FGG (fibrinogen gamma chain)
- HPGD (15-hydroxyprostaglandin dehydrogenase)
- IFRD2 (interferon related developmental regulator 2)
- LUM (lumican)
- LYPD1 (LY6/PLAUR domain containing 1)
- MYBPC1 (myosin binding protein C1)
- MYOZ2 (myozenin 2)
- NEB (nebulin)
- NR3C1 (nuclear receptor subfamily 3 group C member 1)
- NSDHL (NAD(P) dependent 3-beta-hydroxysteroid dehydrogenase NSDHL)
- ORM1 (orosomucoid 1)
- PLS3 (plastin 3)
- SNHG14 (small nucleolar RNA host gene 14)
- STIP1 (stress induced phosphoprotein 1)
- TXNDC9 (thioredoxin domain containing 9)
- XIST (X inactive specific transcript)

Decreased expression (36):
- HSPB8 (heat shock protein family B (small) member 8)
- CTPS1 (CTP synthase 1)
- SNX11 (sorting nexin 11)
- C2CD2 (C2 calcium dependent domain containing 2)
- PALLD (palladin, cytoskeletal associated protein)
- DEGS1 (delta 4-desaturase, sphingolipid 1)
- BLNK (B cell linker)
- MLF1 (myeloid leukemia factor 1)
- SERPINB6 (serpin family B member 6)
- PLCB3 (phospholipase C beta 3)
- DDX3Y (DEAD-box helicase 3 Y-linked)
- BRD2 (bromodomain containing 2)
- CRISP3 (cysteine rich secretory protein 3)
- MX1 (MX dynamin like GTPase 1)
- IPO13 (importin 13)
- HLA-DQA1 (major histocompatibility complex, class II, DQ alpha 1)
- UBE2G2 (ubiquitin conjugating enzyme E2 G2)
- HSPA2 (heat shock protein family A (Hsp70) member 2)
- NR2F2 (nuclear receptor subfamily 2 group F member 2)
- GATA3 (GATA binding protein 3)
- OLFM4 (olfactomedin 4)
- SERPINF1 (serpin family F member 1)
- RARRES1 (retinoic acid receptor responder 1)
- HOXC6 (homeobox C6)
- TSPAN1 (tetraspanin 1)
- CYFIP2 (cytoplasmic FMR1 interacting protein 2)
- MFAP5 (microfibril associated protein 5)
- RGS10 (regulator of G protein signaling 10)
- TXNIP (thioredoxin interacting protein)
- TOB1 (transducer of ERBB2, 1)
- RNASE1 (ribonuclease A family member 1, pancreatic)
- SLC26A2 (solute carrier family 26 member 2)
- LITAF (lipopolysaccharide induced TNF factor)
- NDRG2 (NDRG family member 2)
- ZNF586 (zinc finger protein 586)
- EIF1AY (eukaryotic translation initiation factor 1A Y-linked)

Gene list: BRD-K97810537_-666_HEPG2_6.0_h_10.0_um
